Set: Isotretinoin-13 mg/kg in Corn Oil-Rat-Liver-3d
Species: Rattus norvegicus
Database: Enrichr library DrugMatrix
Set type: genes differentially expressed in rat or human cells and tissues after a compound
Resource: https://ntp.niehs.nih.gov/drugmatrix/

Up-regulated or higher (323):
Abhd14b, Acaa1b, Acaa2, Acat1, Acly, Acox2, Acsl4, Acsm2, Adhfe1, Adi1, Agl, Agxt2, Ahcy, Aifm1, Akr1a1, Akt2, Alb, Aldh6a1, Ammecr1l, Anapc2, Anapc5, Ang, Apcs, Apoa2, Arl8b,
Tat, Atp5f1a, Atp5f1c, Atp5mc1, Atp5pb, Atp5po, Atp6v0b, Avpr1a, Bcas2, Bckdhb, Bet1, Bkgd, Bsg, Btf3, Bzw1, C1qb, C1qbp, C1qc, C2, C3, C4bpa, C9, Ca3, Cavin3, Ccl6,
Cd74, Cdc42, Cdc50a, Cdkn1a, Cdo1, Ces1c, Chrng, Cib2, Cideb, Cldn3, Clic2, Clpx, Cmbl, Cmpk1, Cnpy3, Cops4, Cops9, Cox19, Cp, Creg1, Cstb, Ctla2a, Ctss, Cuta, Cxcl9,
Cyp26b1, Cyp2c22, Cyp2c6, Cyp3a18, Cyp51, Ddx1, Degs1, Dennd5a, Dhrs1, Dio1, Dnd1, Dpys, Dram2, Eci3, Eef1g, Egfr, Eif2s1, Eif2s2, Eif4a1, Eif4ebp1, Emc3, Enc1, Erp29, Esd, Etf1,
Ethe1, F10, Fam162a, Fam98a, Farsb, Fasn, Fbp1, Fcf1, Fcna, Fkbp1a, Fmo1, Fmo3, Fmo5, Fth1, Gars1, Gbe1, Gck, Gdi2, Gk, Glyatl2, Gnmt, Grn, Grpel1, Gspt1, Gsta2,
Gsta3, Hacl1, Herpud1, HIAT1, Hmgb1, Hmgn1, Hnrnpk, Hp, Hprt1, Hsd17b6, Ifrd1, Il6r, Ipo7, Irf7, Itih3, Itih4, Kat2b, Kgd4, Kynu, Lamp1, Lamp2, Lamtor2, Laptm4b, Lcat, Ldha,
LOC100910973, LOC120101643, LOC679725, LOC685548, Lrp1, Lrpprc, Luc7l2, Lyve1, Maf1, Map2k5, Marchf6, Mat1a, Mbl1, Me1, Mfsd2a, Mif, Mrpl16, Mrpl43, Mrps11, Mrps12, Mrps16, Mrps9, Msmo1, Msrb1, Mtarc1,
Mtarc2, Mtch2, Ndufa10l1, Ndufa5, Ndufb11, Ndufs7, Ninj1, Nipsnap1, Nipsnap3a, Nit2, Nob1, Npc2, Npm1, Nrbp2, Nsdhl, Nudt21, Nudt4, Nupr1, Oas1k, Optn, Orm1, Oxa1l, Pacc1, Park7, Pcbp1,
Pck1, Pdlim1, Pemt, Pfdn1, Pfkfb1, Pgam1, Pkdcc, Plac8, Plau, Pnpla2, Polg2, Polr2c, Ppa1, Ppp1ca, Ppp1r3c, Ppp2r1b, Prdx1, Proc, Psat1, Psma1, Psma2, Psma4, Psmb10, Psmb3, Psmb7,
Psmb9, Psmc1, Psmd3, Psme1, Psme2, Pttg1ip, Puf60, Pxmp4, Qki, Rab29, Rad23b, Rarres2, Retreg1, RGD1309362, RGD1561181, RGD1563521, Rheb, Rnaset2, Rnf5, Rnf8, Rpl12, Rpl18, Rpl29, Rpl39, Rpl6,
Rps10, Rps11, Rps15, Rps19, Rps20, Rps3a, Rps6, Rraga, RT1-Da, Sar1b, Sc5d, Scp2, Sdhb, Sec11a, Sec22b, Selenoi, Serpina3c, Serpina3n, Serpind1, Serping1, Sert1, Slc37a4, Slc7a9, Smim14, Snw1,
Sod1, Sod2, Srd5a1, Srsf5, Stac3, Stap2, Stard10, Stat3, Stbd1, Stmp1, Sub1, Taldo1, Tars1, Timm8a1, Tmed7, Tmem176a, Tmem205, Tmem50a, Tnfaip1, Tob2, Tprg1l, Tpt1, Trap1, Trappc6a, Trim28,
Tsc22d3, Tsku, Tst, Txn1, Ube2g2, Ube2l6, Ube2z, Ubl3, Upb1, Usp18, Usp5, Vdac2, Vdac3, Vmp1, Vps29, Vtn, Wbp1l, Wbp2, Wdr83os, Wfdc2, Yipf1, Zfp189, Zfp354a

Down-regulated or lower (277):
Fbxo9, Slc25a30, Kcna2, Hspa8, Spon2, Bud31, Inmt, Hacd2, Sdf2l1, Aldh3a2, Decr1, Sdhd, Ran, Churc1, H1f0, Zfp36l1, Asic3, Osgin1, Nr1h3, Cbs, Sult1a1, Notch2, Dao, Cyp4f6, Tcp1,
Selenop, Dnajc15, Slc6a18, Btg2, Amfr, Tmem150a, Maob, Psmc2, Trappc12, Faap24, Echs1, Gamt, Agpat2, Peli1, Cert1, Myd88, Ghdc, Rps17, Fahd2a, Ftcd, Rnase4, Dhtkd1, Fcgrt, Uqcrh, Suclg1,
Akr1c14, Hnrnpm, Pgk1, Scarb1, Hexa, Eif5, Ugp2, Cpb2, Apoa1, Echdc2, Nme2, Cela1, Copz1, Ibsp, CES5, Lman1, Rpl23, Clpp, Lamtor4, Slc27a2, Ephx1, Prdx4, Pgrmc1, Ndufb10, Tmt1a,
Dpp4, Rpl32, Urod, Dgat2, Abcb6, Abat, Apoe, Havcr1, Fetub, Hal, Slc19a2, Serf2, Ldhal1, Dmgdh, Adtrp, Abcc6, Plin3, Perp, Gc, Lgals8, Adra2b, Fabp1, Pon2, Cyp1a2, Mrps5,
Hspb3, Fads1, Dnpep, Tram1, Ugt2b15, Banf1, Cdh1, Dapk1, Cox5a, Hrg, Ttn, Nudt7, Insig2, Os9, Cox7b, Abcb11, Pdk4, Mrpl28, Aadac, Cyp3a23-3a1, Fads2, Apoa5, Capn15, Inhbe, Dph3,
Cpq, Ca5a, Prelid1, Phlda3, Ltbp4, LOC100125365, Gclc, Rbp1, Rpl10a, Vkorc1, Glod5, Oaf, Pigr, Cpt1a, Babam2, Pbld1, Mst1, Il1rap, Alad, Nrep, Dusp2, Rdh7, Nfe2l2, Mgst1, Fabp7,
Elp2, Ugdh, Hebp1, Pop5, Guk1, Cyp2e1, Hadhb, Id3, Eef1b2, Spp2, Sult1e1, Crot, Selenbp1, Hspe1, Hspb8, Acadl, Cops6, Adh4, Pon1, Abhd2, Nptxr, Kank1, Timm13, Sigmar1, Amacr,
Apoc1, Unc5a, Gstm1, Pah, Baat, Hadh, Arhgef19, Vps51, Tln1, Anpep, Oxr1, Rbm8a, Abcc2, Tm4sf4, Comt, Atf3, Atp5mf, Nlgn2, Katnbl1, Serp1, Pts, Hsbp1, Gstt3, Mgat4b, Cyp2a2,
Rrp7a, Selenow, Erlin1, Cyp2c11, Pgap6, St3gal6, S100a16, Gucy1b2, Ier2, RGD1565889, Pdia5, Retsat, Mag, Hsd17b10, G6pc1, Ywhah, Acadm, Atp5mc2, Smad5, Sparc, Serpini2, Acss2, Pecr, Prodh2, Pdia4,
Aox1, Dcxr, Mpc1, Cmc1, Ltap1, Ccdc22, G0s2, Gjb1, Naxd, Txndc15, Ddc, Jun, Slco2b1, P4hb, Arf5, Prdx2, Slc39a8, Rai14, Slco1a1, Wsb2, Tspan12, Ndufa3, RGD1564906, Adh1c, Cth,
Clu, Mal2, Rida, Acads, Tmed2, Fbxw5, Hmga2, Ghr, Acsl1, Mpst, Serpina10, Tmem14c, Pabir1, Rab17, Slc6a13, Hspa5, Tnf, Hpn, Acsl3, HSD3B, Tmem223, Tsc22d1, Furin, Ube2b, Cxcl12,
Hsd17b2, Popdc2
